Set: arcaine-3010
Species: Homo sapiens
Database: Harmonizome dataset CMAP Signatures of Differentially Expressed Genes for Small Molecules
Set type: small molecule perturbation
Association: gene-small molecule associations by differential expression of gene following small molecule perturbation
Measurement: gene expression by microarray

Increased expression (96):
KLRG1 LMOD1 ZBTB20 RASAL1 RPL7 PEX16 TAPT1 KIF25-AS1 RPL10L MYH14 ALDOB CRABP2 CCNK BTD DUSP4 OCM2 APBB2 KRT23 SYNM MYL10 TACR1 FDPS CD300C HOXC11 RRBP1
RIF1 ONECUT1 SRRM2 INA H2BC17 DOK3 TRPC2 TRIM49 ADAM5 FXYD3 CDC42EP4 SELP TMEM242 ATP9A SSH3 RARA ABTB2 TSKU PCDH11X PDLIM4 IL36G USP53 CHMP6 FAM110B NBR2
PPP2CB ROR1 LIMD1 GNG7 ADAM28 ATXN2L NUDCD3 CHGB SYNPO VSNL1 ACADS CSPG4 IGFBP5 LIMD2 LAMB2 CCL18 ATG10 CXCL3 OAS2 CFP STRN COX6A2 GRK5 CCL21 ITPR2
CYP3A43 MUC13 ANKRD53 ARAP1 KIAA0509 ENPEP THBS3 SMPD1 TEX13A KCNC1 KDSR PRELP GRIA1 SLC10A1 TMOD1 NCAM1 GYG2 DNAJC6 BLZF1 LLGL1 VPS16

Decreased expression (97):
PLEKHM2, NOCT, CEP295, TBX19, RWDD2A, NAALAD2, ACTR8, DZANK1, TRAPPC6A, ENPP2, NME8, ERCC6, NOD1, NSUN6, BACE1, GBP2, OPA3, BTBD18, ABHD3, N4BP2L2-IT2, ZBTB25, C11orf21, KPTN, ZNF74, DHRS3,
KIAA0232, ZNF324, ARHGEF10L, ZNF81, NTSR1, HDAC7, LTC4S, TRIM68, MRPS18C, ECI2, PITX2, OCLN, TANC2, SIAH2, TNNT1, CHM, IGH, PMCH, MAP4K2, MBD5, ADAM15, DEF8, JMJD4, CCDC15, CLCN5,
SLC16A4, IFIT1, TTPAL, ERO1B, EBF2, CACNB4, ELOA2, NPL, FBRS, APBB1IP, GTF2F2, ALKBH1, MINDY3, FOXRED2, BPHL, PTCD2, HARS2, ALG12, ZNF32, SLITRK5, OR2F1, AEN, RFTN1, KIAA0319L, C3orf18,
NMUR1, KLHL36, ZSCAN31, TWIST1, TRABD, EYA3, CDR2L, C8A, RFPL1S, PAK1, LRRC42, ZNF480, FNBP1L, PARP16, GAMT, LZTR1, PKD2L2, FBXL7, DNAL4, CTSD, POMZP3, SKA1
